Gene list: CPC013 A549 6H-BRD-K87426499-10.0
Species: Homo sapiens
Database: Enrichr library LINCS L1000 Chem Pert
Set type: genes differentially expressed after treatment with a drug or compound
Resource: https://clue.io/

Up-regulated or higher (61):
- C5 (complement C5)
- EHD1 (EH domain containing 1)
- DSP (desmoplakin)
- FAM163A (family with sequence similarity 163 member A)
- RETREG2 (reticulophagy regulator family member 2)
- HLA-DMA (major histocompatibility complex, class II, DM alpha)
- IPO13 (importin 13)
- CHEK2 (checkpoint kinase 2)
- TNFRSF4 (TNF receptor superfamily member 4)
- CEP83 (centrosomal protein 83)
- H4C4 (H4 clustered histone 4)
- BAHD1 (bromo adjacent homology domain containing 1)
- AKT3 (AKT serine/threonine kinase 3)
- ELK4 (ETS transcription factor ELK4)
- GDI2 (GDP dissociation inhibitor 2)
- HGF (hepatocyte growth factor)
- PGRMC1 (progesterone receptor membrane component 1)
- ADGRB1 (adhesion G protein-coupled receptor B1)
- DNAJC2 (DnaJ heat shock protein family (Hsp40) member C2)
- ASPH (aspartate beta-hydroxylase)
- ADM (adrenomedullin)
- LINC01565 (long independently transcribed non-coding RNA 1565)
- HNRNPH2 (heterogeneous nuclear ribonucleoprotein H2)
- ATF4 (activating transcription factor 4)
- CSTF1 (cleavage stimulation factor subunit 1)
- RPP38 (ribonuclease P/MRP subunit p38)
- KDELR2 (KDEL endoplasmic reticulum protein retention receptor 2)
- CRYZL1 (crystallin zeta like 1)
- MAN2B1 (mannosidase alpha class 2B member 1)
- CHKA (choline kinase alpha)
- DEPDC5 (DEP domain containing 5, GATOR1 subcomplex subunit)
- EZH1 (enhancer of zeste 1 polycomb repressive complex 2 subunit)
- CCR3 (C-C motif chemokine receptor 3)
- CLDN18 (claudin 18)
- GPATCH8 (G-patch domain containing 8)
- C6orf62 (chromosome 6 open reading frame 62)
- DDR1 (discoidin domain receptor tyrosine kinase 1)
- CCDC22 (CCC complex scaffolding subunit CCDC22)
- CROCC (ciliary rootlet coiled-coil, rootletin)
- FUBP1 (far upstream element binding protein 1)
- AP3S2 (adaptor related protein complex 3 subunit sigma 2)
- CHD3 (chromodomain helicase DNA binding protein 3)
- BLNK (B cell linker)
- CALM1 (calmodulin 1)
- HESX1 (HESX homeobox 1)
- BRD4 (bromodomain containing 4)
- AOAH (acyloxyacyl hydrolase)
- BLOC1S1 (biogenesis of lysosomal organelles complex 1 subunit 1)
- ELAVL1 (ELAV like RNA binding protein 1)
- DAP (death associated protein)
- BMAL2 (basic helix-loop-helix ARNT like 2)
- EVA1B (eva-1 homolog B)
- HADHB (hydroxyacyl-CoA dehydrogenase trifunctional multienzyme complex subunit beta)
- BIN1 (bridging integrator 1)
- BMP8B (bone morphogenetic protein 8b)
- DR1 (down-regulator of transcription 1)
- CCL5 (C-C motif chemokine ligand 5)
- EEF1D (eukaryotic translation elongation factor 1 delta)
- OXSM (3-oxoacyl-ACP synthase, mitochondrial)
- ERLIN2 (ER lipid raft associated 2)
- ADCY2 (adenylate cyclase 2)

Down-regulated or lower (101):
- BAG3 (BAG cochaperone 3)
- PRR14 (proline rich 14)
- PGGT1B (protein geranylgeranyltransferase type I subunit beta)
- NRXN2 (neurexin 2)
- ZNHIT6 (zinc finger HIT-type containing 6)
- DNMT1 (DNA methyltransferase 1)
- PDIA5 (protein disulfide isomerase family A member 5)
- MPP3 (MAGUK p55 scaffold protein 3)
- SYNRG (synergin gamma)
- BCAR3 (BCAR3 adaptor protein, NSP family member)
- NPRL3 (NPR3 like, GATOR1 complex subunit)
- KCNJ12 (potassium inwardly rectifying channel subfamily J member 12)
- KNG1 (kininogen 1)
- WDR7 (WD repeat domain 7)
- IBTK (inhibitor of Bruton tyrosine kinase)
- KRT5 (keratin 5)
- NPM1 (nucleophosmin 1)
- ID4 (inhibitor of DNA binding 4)
- PGRMC1 (progesterone receptor membrane component 1)
- ZNF787 (zinc finger protein 787)
- IDH1 (isocitrate dehydrogenase (NADP(+)) 1)
- PPFIBP2 (PPFIB scaffold protein 2)
- CALU (calumenin)
- ULK2 (unc-51 like autophagy activating kinase 2)
- NRF1 (nuclear respiratory factor 1)
- KDM4A (lysine demethylase 4A)
- DLGAP4 (DLG associated protein 4)
- ZNF79 (zinc finger protein 79)
- DLEC1 (DLEC1 cilia and flagella associated protein)
- OASL (2'-5'-oligoadenylate synthetase like)
- WNT7A (Wnt family member 7A)
- SLC29A1 (solute carrier family 29 member 1 (Augustine blood group))
- IER3IP1 (immediate early response 3 interacting protein 1)
- ZNHIT3 (zinc finger HIT-type containing 3)
- NR4A3 (nuclear receptor subfamily 4 group A member 3)
- PATJ (PATJ crumbs cell polarity complex component)
- CTTN (cortactin)
- RFPL2 (ret finger protein like 2)
- IL12A (interleukin 12A)
- L1CAM (L1 cell adhesion molecule)
- IDH3B (isocitrate dehydrogenase (NAD(+)) 3 non-catalytic subunit beta)
- DTNA (dystrobrevin alpha)
- COX7C (cytochrome c oxidase subunit 7C)
- IL11RA (interleukin 11 receptor subunit alpha)
- HUS1 (HUS1 checkpoint clamp component)
- WSB2 (WD repeat and SOCS box containing 2)
- MLN (motilin)
- ADARB1 (adenosine deaminase RNA specific B1)
- PPIA (peptidylprolyl isomerase A)
- DPF2 (double PHD fingers 2)
- NRXN3 (neurexin 3)
- NR4A2 (nuclear receptor subfamily 4 group A member 2)
- CSNK1A1 (casein kinase 1 alpha 1)
- RENBP (renin binding protein)
- IFNGR1 (interferon gamma receptor 1)
- KCND3 (potassium voltage-gated channel subfamily D member 3)
- NAV2 (neuron navigator 2)
- CHML (CHM like Rab escort protein)
- HUNK (hormonally up-regulated Neu-associated kinase)
- ZNF783 (zinc finger protein 783)
- DIMT1 (DIM1 rRNA methyltransferase and ribosome maturation factor)
- PSG1 (pregnancy specific beta-1-glycoprotein 1)
- IL16 (interleukin 16)
- ZNHIT2 (zinc finger HIT-type containing 2)
- SFRP1 (secreted frizzled related protein 1)
- NMT1 (N-myristoyltransferase 1)
- CUL9 (cullin 9)
- PLSCR2 (phospholipid scramblase 2)
- DTX2 (deltex E3 ubiquitin ligase 2)
- NPR2 (natriuretic peptide receptor 2)
- TAPBPL (TAP binding protein like)
- TCF3 (transcription factor 3)
- ID3 (inhibitor of DNA binding 3)
- ITCH (itchy E3 ubiquitin protein ligase)
- IDH3G (isocitrate dehydrogenase (NAD(+)) 3 non-catalytic subunit gamma)
- SYTL2 (synaptotagmin like 2)
- OGT (O-linked N-acetylglucosamine (GlcNAc) transferase)
- RPL18 (ribosomal protein L18)
- LOX (lysyl oxidase)
- PKLR (pyruvate kinase L/R)
- CD40 (CD40 molecule)
- PTMA (prothymosin alpha)
- PRNP (prion protein (Kanno blood group))
- KCNA3 (potassium voltage-gated channel subfamily A member 3)
- NOX4 (NADPH oxidase 4)
- LHCGR (luteinizing hormone/choriogonadotropin receptor)
- HAVCR1 (hepatitis A virus cellular receptor 1)
- LAMP2 (lysosome associated membrane protein 2)
- KIF5C (kinesin family member 5C)
- TMEM161A (transmembrane protein 161A)
- LAG3 (lymphocyte activating 3)
- SOS2 (SOS Ras/Rho guanine nucleotide exchange factor 2)
- ZNF407 (zinc finger protein 407)
- INHBA (inhibin subunit beta A)
- CCNC (cyclin C)
- BMP3 (bone morphogenetic protein 3)
- OLFML2B (olfactomedin like 2B)
- KLHL26 (kelch like family member 26)
- NPAS2 (neuronal PAS domain protein 2)
- RAB11FIP2 (RAB11 family interacting protein 2)
- ITPR1 (inositol 1,4,5-trisphosphate receptor type 1)
